EPO_mouse_Erythroid progenitor cell_GDS927_ligand:166
Mus musculus, Enrichr library Ligand Perturbations from GEO

Study: GDS927
Set type: genes differentially expressed after treatment with a ligand
Resource: http://www.ncbi.nlm.nih.gov/geo/

Up-regulated or higher (368):
Selenoh, Abcf1, Acaa2, Aco2, Actb, Actg1, Actr3, Adrm1, Ahcy, Aimp1, Aimp2, Akr1a1, Aldoa, Anapc5, Ankrd13a, Anp32b, Apbb1ip, Arf1, Arhgdia, Arpc2, Arpc3, Arpc4, Atf4, Atox1, Atp1a1,
Atp5f1a, Atp5f1c, Atp5c1-ps, Atp5mk, Atp5po, Atp6v0c, Banf1, Bex4, Btf3, C1qtnf12, Calm1, Camp, Capza1, Cct3, Cct4, Cct5, Cct7, Cd74, Cdc37, Cdk2ap1, Cdk4, Cfl1, Chchd10, Chchd3, Chd4, Cks2,
Cox17, Cox5b, Cox6a1, Cox6c, Cox7a2, Cox7c, Cs, Ctbp1, Cyc1, Ddx39b, Ddx5, Dnaaf10, Dusp1, Dynll1, Eef1a1, Eef1d, Eef2, Eif1, Eif2s1, Eif2s3x, Eif3c, Eif3d, Eif3g, Eif3j1, Eif3m,
Eif4a2, Elavl1, Elob, Emg1, Eng, Eno1b, Erdr1x, Erh, Erp29, Ewsr1, Fbl, Fkbp4, Fos, Fosb, Gapdh, Gar1, Gart, Gas5, Gatm, Glrx3, Gm10221, Rps18-ps6, Gm11353, Gm11847, Taf9-ps,
Gm15772, GM19286, Ftl1-ps2, Rpl27a-ps4, Gm6570, Gnai2, Gnai3, Gng5, Gsk3a, Gspt1, Gstp1, Gtf2f1, H2-Aa, H2-D1, H2-K1, H2az1, H3c3, Hdgf, Hint1, Hk1, Hmgb3, Hmgn1, Hnrnpa2b1, Hnrnpd, Hnrnph1,
Hsp90aa1, Hsp90ab1, Hsp90b1, Hspa1a, Hspa1b, Hspa5, Hspa8, Hspa9, Hspd1, Hspe1, Hsph1, Ier2, Igkc, Igkv6-23, Imp3, Impdh2, Jund, Kdelr1, Ldha, Lgals3bp, Lrrc59, Lsm3, Lsm4, Lsm7, Lta4h,
Ltf, Ly6e, Magoh, Mat2a, Mbnl1, Mcm2, Mcm4, Mcm5, Mcm7, Mdh2, Med27, Minpp1, Mir686, Mogs, Morf4l1, Morf4l2, Mrfap1, Mrpl12, Mrpl18, Mrpl30, Mrpl52, Mt1, Mt2, Naca, Ndufa5,
Ndufa9, Ndufb5, Ndufb8, Ndufs2, Ndufs3, Nfkbia, Ngp, Nhp2, Nop10, Nop56, Npm1, Ca1, Nucleolin, Nup107, Nup62, Nutf2, Pabpc4, Park7, Pcbp1, Pcbp2, Pdap1, Pdcd5, Pdha1, Pdhb, Pfdn6,
Phb2, Gpi1, Pla2g12a, Pnp, Pold2, Polr2f, Polr2j, Polr2l, Pomp, Ppia, Ppib, Ppm1g, Ppp1r14b, Ppp4c, Prdx1, Prdx3, Prkcsh, Prmt1, Prpf8, Psma2, Psma3, Psma4, Psma5, Psma6, Psma7,
Psmb2, Psmb3, Psmb7, Psmc6, Psmd1, Psmd3, Psmd6, Psmd7, Ptma, Ptp4a1, Pus1, Qars1, Rab8a, Rabac1, Rack1, Ran, Ranbp1, Rbbp7, Rbm39, Rela, Romo1, Rpia, Rpl10, Rpl10a, Rpl13,
Rpl13a, Rpl18, Rpl19, Rpl21, Rpl22l1, Rpl23a, Rpl27a, Rpl28, Rpl3, Rpl34, Rpl36, Rpl37, Rpl5, Rpl6, Rpl7, Rpl7a, Rpl8, Rplp0, Rplp1, Rpn2, Rps10, Rps11, Rps15a, Rps16-ps2, Rps17,
Rps19, Rps2, Rps23, Rps24, Rps26, Rps27a, Rps27rt, Rps28, Rps3, Rps3a1, Rps4x, Rps5, Rps6, Rps7, Rpsa-ps10, Rrm1, Rrp1, Ruvbl2, S100a8, S100a9, Samm50, Scd2, Sdhb, Sdhd, Sec11a,
Sem1, Serp1, Set, Sf3a2, Sf3b5, Sf3b6, Sfxn1, Skic8, Slc25a4, Snhg1, Snrpb, Snrpd2, Snrpe, Snrpg, Snu13, Snx3, Sod1, Srebf1, Srm, Srp68, Srsf11, Srsf2, Srsf6, Srsf9, Ssna1,
Ssrp1, Stard10, Stmn1, Stoml2, Stx2, Sumo3, Taf10, Tagln2, Thrap3, Timm13, Timm23, Tkt, Tmem14c, Tmem70, Tmsb10, Tmsb4x, Tomm7, Tpi1, Tra2b, Trim28, Tuba1b, Tubb5, Tubb3, Txn1, Txnl4a,
U2af1, U2af2, Uba2, Ubc, Ube2s, Ubl5, Uqcr10, Uqcr11, Uqcrc2, Uqcrq, Vamp5, Vcp, Vps72, Ybx1, Ywhaq, Ywhaz, Zfpm1

Down-regulated or lower (232):
Inhca, 1810044D09Rik, Stmp1, Abcb10, Add1, Adrb2, Alad, Alas1, Alas2, Aldh1a1, Ank1, Aqp1, Arf5, Arl4a, Arl6ip1, Arrb1, Atp5if1, Azin1, BC094435, Bcl2l1, Becn1, Bnip3l, Bpgm, Bsdc1, Bsg,
Btg2, Cbfb, Ccna2, Ccnb2, Ccndbp1, Cd24a, Cd47, Cd59a, Cdkn2d, Cdr2, Clcn3, Cln8, Cmas, Cog6, Creg1, Ctnnd1, Ctsb, Ctsd, Ctse, Ctsf, Cul4a, Cyb5a, Ilrun, Dapk2, Dcaf12,
Defa20, Dhrsx, Dmtn, Dnajb2, Dolpp1, Dync1i1, Eif2ak1, Eif5, Epb41, Epb42, Epn1, Epor, Exosc4, Fahd1, Fam117a, Fam220a, Fbxo9, Fhdc1, Fkbp8, Foxl1, Foxo3, Fryl, Fscn1, Gadd45a, Gcdh,
Gch1, Gclm, Gm10845, Gm3724, Ncoa4-ps, Gpr12, Gpr50, Grina, Gsx1, Gtpbp2, Gypa, H1f2, H2ac6, H2ax, H3f3a, Hagh, Hba-a1, Hba-a2, Hba-ps3, Hbb-b1, Hbb-b2, Hemgn, Herc1, Hgs, Hmbs,
Htra2, Ifi27, Ifnar2, Ifrd2, Ift88, Igtp, Immt, Irgm2, Isca1, Isg15, Isg20, Itsn1, Kcnn4, Kdm6a, Klf3, Krt86, Krtap5-1, Lbr, Llgl1, Lmo2, LOC674800, Mad2l1bp, Map1lc3b, Marchf5, Mcrip1,
Mgst3, Mki67, Mkrn1, Mpp1, Mypop, Nfe2, Ca2, Nucb1, Nudt4, Nusap1, Oaz1-ps, Or13j1, Otud5, Pabpc1, Pcid2, Pdzk1ip1, Pigq, Pim1, Pip4k2c, Pla2g1b, Pld3, Plk3, Pnpo, Ppox, Ppp1cb,
Ppp1r15a, Prcc, Prnp, Prxl2a, Psme3, Ptp4a3, Pttg1, Rad23a, Rbm38, Rhag, Rhd, Rnf10, Rnf11, Rnf145, Rnf167, Rnf26, Rpl41, Rsad2, Rsrp1, Sct, Sec61g, Serinc3, Sesn1, Slc25a39, Slc25a51,
Slc30a3, Slc38a5, Slc3a2, Slc4a1, Slc66a2, Slc6a9, Slc7a5, Snca, Sowaha, Specc1, Sprr1b, Sprr2g, Sprr2j-ps, St3gal5, Stom, Tac2, Tax1bp1, Tbcel, Tcf7l2, Tent5c, Tff1, Tfrc, Tmc6, Prp2, Top1,
Tpt1, Trim59, Tspan33, Tspo, Tspo2, Tuba1c, Tuba8, Tubb6, Tyms-ps, Uba7, Ubac1, Ubap1, Ubb, Ube2h, Ube2l6, Ube2o, Ube2r2, Ubp1, Urod, Uros, Usf2, Vopp1, Wbp1, Wdr26, Wnk1,
Xist, Xpo7, Yipf4, Ypel3, Zc3h3, Zfand6, Zwint
